Gene list: MRTFA
Species: Homo sapiens
Database: Harmonizome dataset LINCS L1000 CMAP CRISPR Knockout Consensus Signatures
Link: https://ncbi.nlm.nih.gov/gene/57591
Set type: gene perturbation
Association: gene-gene associations by differential expression of gene A following perturbation of gene B
Measurement: gene expression by L1000 assay

Increased expression (249):
CASP10, MAGEA3, CHP1, HOXC6, PODXL, MEF2C, CAV1, KLF4, EPCAM, TFF1, CHST15, MSX1, MAGEA12, SCGB1D2, KLK11, AHNAK, AKAP12, ASRGL1, NRN1, SCGB2A1, CLDN7, HOXB7, CHST11, KLK10, TEAD4,
PALLD, OPHN1, GALNT12, SCN3A, TFF3, COL15A1, GIMAP6, ITGA6, AGR2, ANGPT2, SET, ENOPH1, CLIC3, GBP2, SLC2A5, SERPINA1, BHLHE41, SCD5, TPD52, DAPK1, H1-10, PWP1, CX3CR1, ENPEP, PAK1,
BTG2, CA2, ACKR3, TNNC1, CAV2, MAFB, TMEM176B, ID3, IRF1, RREB1, CES3, EIF5A, ESRP1, INAVA, EGR1, MTUS1, ACTA2, IPO7, RAB11FIP1, HK2, TSPAN8, CXCL3, RAB25, CLEC2B, EGR2,
HOXB6, FMO1, IFI16, MUC4, AGAP1, IGF1, CCK, OLFML2A, IFRD2, CRYBG1, ANGPTL2, FLI1, ASCL1, KRT18, CLIC5, NUDT4, ADIRF, CFI, CD200, PDGFRA, YWHAE, PGF, F13A1, TIAM1, MYOT,
HEY2, NUAK1, VNN1, NPR3, FLT1, SPINT2, AMOTL2, GREB1, SMPX, NID1, PTGER2, FABP4, MYRF, SCGB2A2, PELI1, TFPI, ZNF106, KDM7A, IL32, GIMAP4, ARHGEF3, PLA2G2A, LSR, FXYD3, CD36,
PDE4B, MSLN, RUNX1, F2RL1, ABCG1, INSR, TRIM36, SNX10, HSPA8, ERAP2, KRT19, OSR2, SLC25A6, ARG2, HILPDA, HS3ST1, PDPN, EIF4B, MAT2A, DACT1, MAF, COPS7A, PLXDC1, MYL2, TMPRSS4,
CCL14, MXRA5, IRS2, CALCOCO2, GPRC5B, MYL1, GRP, SAV1, H1-2, HSP90AB1, AGPS, TTN, C1orf115, SSR3, TENT5C, PCBP2, MDFIC, RB1, TCTN2, COL10A1, MAGEA1, ALDH3B2, CYP26B1, NRCAM, C21orf91,
TSHR, LDB2, YBX3, STK10, CRYAB, TLR4, TPBG, DNAJC15, ERP29, GASK1B, NEAT1, CCN2, UNG, NNT, EEF1A2, NOLC1, GUCY2C, IVNS1ABP, PLAAT3, FOSL1, RPIA, KLHL41, SEPTIN11, FMOD, GANAB,
MMP11, TPM4, SLN, SELL, ELF3, CRIP1, STOM, MYO1B, PMAIP1, MAGEB2, CPE, MAN1A1, TFAP2C, CD99, BICD1, B4GALT6, MYBPC1, EFHD1, LGALS4, ASS1, TMT1A, SYNE3, VWF, ADAMTS5, CSNK1A1,
SPDEF, SRSF7, TPM3, CDC20, THBS2, PTP4A3, FOXL2, ACTA1, UGT8, GPHN, MLPH, HTR2B, CCT8, ATF3, ATAD2, IMPDH2, ABCG2, GTF2H2B, KRT8, TDG, FAM169A, PLPBP, GALNT6, PKP2

Decreased expression (249):
TXNDC9, CD9, CCL19, IFI44L, TM4SF1, LDOC1, IL7R, LYZ, PON2, TPSAB1, CLU, UCHL1, TUBA4A, TGFBI, CST7, TSPYL5, AKR1C2, PPP1R3C, PRR7, MS4A1, APOH, IKZF1, ASPH, PCP4, CHI3L1,
ALDH2, TCL1A, BEX1, COL4A5, SC5D, MMD, HERC6, NETO2, CXCL13, SRGN, RAB32, PRG2, S100A2, EREG, AGT, QPCT, GSDME, PEG10, GNG11, CCN3, CPA3, IFI6, SNCA, PON3, NUSAP1,
PID1, CPB1, RAPSN, FBN2, AKR1C1, SLC22A3, RTN1, MX1, CETN2, CD52, CYB5A, CXCL14, CFB, STK26, NPY, COMMD8, RPS4Y1, TUBA1A, PDGFC, MT1X, HOPX, CADM1, SEPTIN10, MMP9, TMEM45A,
LPAR1, PDCD10, CROCCP2, CYP4B1, SERPIND1, RDH11, SQLE, GBE1, ITGA8, AZGP1, COCH, VEGFA, GSPT2, KIF2C, MAGED1, APOC2, ITGAV, GGH, CD8A, FAM114A1, SH3BGRL, SLC30A1, FGG, LBH, SDC4,
IRF9, RNASE1, JAG1, HBD, IDO1, COG2, ALAS2, PHACTR2, FGL1, PAX5, MLH1, LTBP1, CKS2, ARG1, IFIT1, VPREB3, ABCC3, SLC25A14, LTF, TBCB, RAI14, LGR4, AQP1, NSDHL, OAS1,
INPP5A, NRIP3, TMEM231, MINDY1, EVI5, CYFIP2, CD72, KRT23, NCAM1, CHKB, PECR, PYGB, KRT5, FUCA1, CCDC92, TMX4, SRC, MT3, ZNF432, GPX2, SLC7A11, DAP, FSTL1, HPGD, PTGDS,
AHSP, ABCA1, GFOD3P, APOM, TOB1, FAM13B, DHCR7, LTB, TSPOAP1, NR2F1, NKG7, PSMB8, KCNE4, DNASE1L3, GNA15, EYA1, SNAP25, EDEM1, MLLT11, NSL1, CLPX, PPM1B, SEMA4C, SCGB1A1, HMGB3,
DHCR24, CD79A, ABCC4, REC8, PFN2, NR2F6, ASF1A, POR, C4BPA, EPHX1, ORC4, POLR2D, ELN, SPAG16, PXDC1, HIGD1A, IGFBP1, CEP170, YPEL5, GCLC, STK17A, SRD5A1, CD19, GLS, FMO5,
MPO, AHNAK2, ITIH2, ATP11B, BTK, QSOX1, FGA, KRT17, CYP2B6, CCR7, PTP4A1, IKBKE, GNAZ, SMURF2, EOLA1, INHBA, WT1, CLC, AQP3, NMNAT2, KCND3, CCL21, EPHX2, AMBP, CD1C,
CD59, CDH2, AMACR, EIF5B, ADK, ME1, NDRG4, POLR2I, DIPK1A, SGMS1, FCMR, LRRN3, HCP5, EOGT, CPB2, STAG2, APOC1, STXBP3, TLE4, F12, C1RL, SEC62, RNF5, FAM162A
